Gene set: CPC006 EFO27 6H-parthenolide-10.0
Species: Homo sapiens
Database: Enrichr library LINCS L1000 Chem Pert
Set type: genes differentially expressed after treatment with a drug or compound
Resource: https://clue.io/

Up-regulated or higher (64):
- ABAT (4-aminobutyrate aminotransferase)
- ABCA1 (ATP binding cassette subfamily A member 1)
- ADRA1A (adrenoceptor alpha 1A)
- AGAP2 (ArfGAP with GTPase domain, ankyrin repeat and PH domain 2)
- ANKRD10 (ankyrin repeat domain 10)
- APOE (apolipoprotein E)
- AQP4 (aquaporin 4)
- ARFIP2 (ARF interacting protein 2)
- ARG2 (arginase 2)
- ARTN (artemin)
- ATF7IP2 (activating transcription factor 7 interacting protein 2)
- ATP6V0E1 (ATPase H+ transporting V0 subunit e1)
- BAX (BCL2 associated X, apoptosis regulator)
- BUB1 (BUB1 mitotic checkpoint serine/threonine kinase)
- C11orf71 (chromosome 11 open reading frame 71)
- CCDC59 (coiled-coil domain containing 59)
- CD40 (CD40 molecule)
- CLIP1 (CAP-Gly domain containing linker protein 1)
- CLN3 (CLN3 lysosomal/endosomal transmembrane protein, battenin)
- CORO1A (coronin 1A)
- DDB2 (damage specific DNA binding protein 2)
- DICER1 (dicer 1, ribonuclease III)
- DMD (dystrophin)
- ELAC2 (elaC ribonuclease Z 2)
- ERG (ETS transcription factor ERG)
- FN1 (fibronectin 1)
- FPGS (folylpolyglutamate synthase)
- GABRB3 (gamma-aminobutyric acid type A receptor subunit beta3)
- HEXIM1 (HEXIM P-TEFb complex subunit 1)
- IFNAR1 (interferon alpha and beta receptor subunit 1)
- IGHM (immunoglobulin heavy constant mu)
- IL13RA1 (interleukin 13 receptor subunit alpha 1)
- IL15 (interleukin 15)
- IL17RC (interleukin 17 receptor C)
- INSL4 (insulin like 4)
- ISL1 (ISL LIM homeobox 1)
- ITGA10 (integrin subunit alpha 10)
- ITGB3 (integrin subunit beta 3)
- KCTD14 (potassium channel tetramerization domain containing 14)
- KIDINS220 (kinase D interacting substrate 220)
- LAP3 (leucine aminopeptidase 3)
- LEPR (leptin receptor)
- MAPKBP1 (mitogen-activated protein kinase binding protein 1)
- MBD3 (methyl-CpG binding domain protein 3)
- MPIG6B (megakaryocyte and platelet inhibitory receptor G6b)
- MSX1 (msh homeobox 1)
- NRP2 (neuropilin 2)
- NTRK2 (neurotrophic receptor tyrosine kinase 2)
- OR10J1 (olfactory receptor family 10 subfamily J member 1)
- PDK3 (pyruvate dehydrogenase kinase 3)
- PIN1P1 (peptidylprolyl cis/trans isomerase, NIMA-interacting 1 pseudogene 1)
- PRCP (prolylcarboxypeptidase)
- PTK2B (protein tyrosine kinase 2 beta)
- RAB11FIP2 (RAB11 family interacting protein 2)
- SASH3 (SAM and SH3 domain containing 3)
- SMNDC1 (survival motor neuron domain containing 1)
- SQOR (sulfide quinone oxidoreductase)
- SRCAP (Snf2 related CREBBP activator protein)
- SYNGR3 (synaptogyrin 3)
- TAF4 (TATA-box binding protein associated factor 4)
- TAPBPL (TAP binding protein like)
- TMX1 (thioredoxin related transmembrane protein 1)
- TNK2 (tyrosine kinase non receptor 2)
- ZNF586 (zinc finger protein 586)

Down-regulated or lower (53):
ACKR2, ACSL5, ADI1, ADRB3, AOX1, ARHGAP25, ARID5B, ATP2A3, ATP6V0A1, BAD, BAZ2A, BCAP29, BCR, C6orf47, CADM4, CBFA2T2, CEP85, CHD3, CLN3, COPS7B, CPNE6, CYP2A7P1, DAXX, DNPH1, DSP,
DTNB, EDA, ELK4, ETF1, FAM120A, FERMT2, FGA, FHL1, HADHB, HLA-DMA, HUNK, HUS1, IGF2R, ITGA2B, KNOP1, NR4A2, PAX8, PHKB, PMAIP1, PTPRJ, RTN2, RTN3, SESN1, SKP1, STAT5B,
STK10, TMEM132A, WASHC3
